Organism: Homo sapiens
Source: Harmonizome dataset Carcinogenome Chemical Perturbation Carcinogenicity Signatures
Set type: small molecule perturbation
Association: gene-small molecule perturbation associations by differential expression of gene following small molecule perturbation
Measurement: gene expression by L1000 assay

Increased expression (10):
- PLSCR1 (phospholipid scramblase 1)
- E2F2 (E2F transcription factor 2)
- SATB1 (SATB homeobox 1)
- CERK (ceramide kinase)
- ACAA1 (acetyl-CoA acyltransferase 1)
- TIAM1 (TIAM Rac1 associated GEF 1)
- TSPAN6 (tetraspanin 6)
- RSU1 (Ras suppressor protein 1)
- RBP4 (retinol binding protein 4)
- TPD52L2 (TPD52 like 2)

Decreased expression (11):
TM9SF3 NVL KRT14 BAG3 PCNA XPNPEP1 PPP2R5E KDM3A DEGS1 BASP1 SDC1

Set: CRCGN017_MCF10A.TP53.M_24H:D24
3,3'-dimethoxybenzidine.2hcl 10.7 um perturbation at 24 h in MCF10A.TP53.M (Carcinogenome)
